# ZCCHC10

Organism: Homo sapiens
Source: CM4AI KOLF21J CRISPRi Gene Perturbation Atlas, Harmonizome

Up-regulated genes (295):
MYL3 LOC124906892 IL3RA RASGRP3 KCNK7 PITX1 ZNF658 CRIP1 SLC12A3 GOLGA8H SPACDR MAP6D1 MRLN CD53 PLA2G2C TMEM236 ETV7 RIPPLY2 MAPK8IP2 MMP3 MAMLD1 KCNA7 ROM1 FAM9B GCSAM
PDE7B VPS29 GRIA2 NAPSA ASAH2 IP6K1 OR8D4 GABRA4 DNAAF8 EVPLL RSAD2 NR4A3 CERKL NTS HTRA1 KCNH4 PIK3C2G IGSF6 ZKSCAN5 CSRP3 C1QTNF9 INKA1 PCDHB13 CD200R1 MEI1
EXT1 HAS1 TTLL13 C6orf58 SLC4A9 GALR3 LRRTM2 GPR150 TRMT9B LTBP4 SUPT20HL1 ABO FBXO15 SLC45A1 CCDC9B ADAM9 IL17RA AMPD2 WDR76 CTAGE4 SH3BGRL ERICH6 HBB NKIRAS1 HEG1
RUMY1 SH2D4B ALG13 SIX1 PXDC1 AKNAD1 FBXO47 CACNG2 MB LRRC55 RFX6 RASGRF1 RCVRN TMDD1 WDR64 ASPA REV1 ZNF446 CCDC85A KLK6 ALX1 CHST5 TUBA1A AMDHD1 KHDC3L
TBL2 NFYB NALCN SPATA31E1 OR2A5 RFPL2 CMTM8 LOC124903233 C10orf67 ANKRD2 GMFG NTRK2 DHH ADAP2 PRDX1 NDST4 KREMEN2 SMPD3 GTF2IRD2 TERF2 PAX9 VPS45 MAZ CACNA2D4 PCED1A
SYTL5 FLACC1 SERPINB8 FAM178B JTB PSG3 STRBP ADGB UNC93A IPO11 IL1A OCM GUCY1A1 POSTN LRTM3 DRD3 SLC34A3 CFAP299 IQSEC1 FRMPD2 ITPKA ALOXE3 PCDHB6 LDB3 CYP2C18
FBXO39 MYL10 SCN10A SAP30 RELN ZNF790 RCOR3 KNG1 CALR3 SCARA5 OR1L8 ANXA8 C2orf72 RELA ARTN BRINP3 HNRNPDL ZYX SAXO5 DRD2 NRIP2 BTBD19 ARHGAP28 OLFML1 GRIN3A
GSTM5 DYNC1LI1 SAR1B GDF10 ITGBL1 C17orf100 AMBP CDCA8 PUS10 SLC51B PPIF UPK3BL2 DMRTC1B CRYBA1 DPP8 WFDC1 TMIGD1 ZP3 SMCO1 BFSP2 NUP214 NCMAP GJB4 GLCCI1 PIRT
GABRR3 LORICRIN KCNK3 SUN3 OTOGL CYP4V2 CRLF2 HPCAL4 SPPL3 PRPSAP1 SNTG1 C1orf146 LMO2 C17orf114 LOC124904542 OCSTAMP IL9R RXFP1 CHRM1 TMEM184A CREB1 TEX52 CES2 SFXN3 SULT2A1
CEBPA VENTX PDE10A ERBB3 PPIL1 PON2 NTSR1 CCDC120 MT4 NHEJ1 STMN3 PCBD2 NPIPB7 AANAT SSTR5 SERPINI2 ZNF484 TPBGL PLEKHG7 PTK2B PTX3 PRSS53 RUMY2 ZMAT5 ATG9B
CEP295NL GALNT17 TRA2A LTB FN3KRP C2CD4D C20orf202 GP1BA SCNN1G MAGEA4 FDX2 PLAAT4 PCP2 SMIM38 LRRC38 SHISAL2B RAD51AP2 YIPF6 CAMLG NAP1L2 OCA2 RHOJ STAMBP TRIM9 LDHC
TMPRSS5 OR14A16 DSN1 NR0B1 NT5C1A RNF222 RHEX CD160 LIME1 GPR52 CSRP2 SPATA17 SLC5A7 SUMF2 TMEM176A SULT1A2 DLK1 OXGR1 LMOD3 ZNF582
